# MCF7 PJ34 1ΜM 24H

Organism: Homo sapiens
Source: Enrichr library Sciplex Drug Perturbation Signatures 2025
Set type: genes differentially expressed after treatment with a drug or compound
Resource: https://jaspar.elixir.no/

Up-regulated or higher (500):
ASPM, PNKD, YWHAQ, SRGAP1, PFDN4, HEATR6, ELOF1, RPS9, NPNT, CD81, CTTN, AK1, HACL2, KRT8, LRBA, SPATS2, ZNF148, ARHGAP24, PTPN11, SREBF2, COL12A1, IGSF1, MEIS1, HRNR, TUFT1,
RMND5B, SNF8, NCAPG, ZNF254, KIAA1217, NOS1AP, SYNPO2, RAB31, ACLY, MTUS1, LNX2, UQCRQ, RAP1B, NOCT, NCAM2, GLCCI1, ARHGAP10, RNF169, FLNB, LOC102724023, BBX, KTN1, MAST2, ATOSA, GALNT15,
HIVEP3, PPDPF, SLC22A15, RNF103-CHMP3, SSU72, ITPK1, SLC35F2, TBC1D9, NCKAP1, CSTPP1, ERG28, POGZ, PPA2, CSDE1, MAP2K1, PIK3CA, RAB8B, GDE1, ZDHHC24, HECW2, GGPS1, PRKCA, MSI2, SLC6A14, EEIG1,
HIVEP1, PIGU, RGS22, UBR5, WWTR1, PPP2R5E, ANXA2, PDZD11, ANK3, NDC80, WAC, TPD52, H2AC6, WDFY3, CNOT1, S100A11, UBL4A, LDLR, ATF7IP, PHLPP2, BCL11B, PLEC, PGP, HSPB1, GNPTAB,
DSPP, PHC3, CHCHD3, USP3, LARGE1, UBE2B, MAML1, ACBD6, ACER3, ENPP1, RBM47, FMN1, COMMD10, GTF2A1, GLCE, PIK3CB, CDK12, TEAD3, SMG1, CDC27, PLXDC2, PIGT, CBR4, FXR1, RSU1,
SH3BP5, CHML, CLIC4, RHPN2, ZBTB5, PARD6B, GRHL2, FUT8, LMCD1, SLC26A2, SLC41A2, ZNF609, SLC38A1, ZBTB4, NT5DC3, SSR3, ZMYND8, USP32, NUCKS1, ANKRD17, BCAS3, MAVS, CALM2, ENSA, AHNAK,
RAPGEF2, PSMF1, DNM1L, WWP1, CAB39, BCAR3, SUGP2, RNFT1, WIPF1, NPC1, PRUNE1, MBNL1, DHTKD1, TAB3, SOX4, NEDD9, DIP2C, MLPH, CCDC7, HNRNPA2B1, MMAB, MXD4, TOB1, COG4, NR1D2,
CENPB, RPS2, SFXN2, CRY1, CADM1, SIPA1L1, SELENOO, UBQLN1, TLK2, SMG7, ERGIC3, GOLPH3, SERPINA3, FOXO1, MARCHF7, REL, YLPM1, FAM120B, PTPN1, AP5S1, TMEM263, TMEM250, BABAM2, DLC1, PTPRG,
SERINC5, SLC37A1, PTK2, DDI2, GPR137C, STX12, LY6E, MACROD2, PPP1R21, HECTD2, FGFR1OP2, TTF2, PPP6R3, BIRC6, MIDEAS, PRKAR2A, NCOA2, NCAPD2, RAB11FIP1, ORMDL1, RGS17, PPM1A, PKIB, UBAP1, TEX14,
RPL39, MYL12A, BCAS2, N4BP2, PRPF40A, TMEM150C, CYP1B1, PHPT1, UACA, FOXO3, NBR1, NXNL2, DRAM1, KDM5B, H2BC5, SDK1, DST, SULF2, HIGD2A, TMEM64, MRPS18B, SET, PACS1, SPTSSB, ANKS1B,
LAMA5, ESR1, NHS, PHF21A, MORF4L2, NRCAM, RNASE7, NR3C1, STK38, CAV1, JMJD8, OSGIN2, ST3GAL1, DEPDC1B, SUFU, PDCD4, SLC30A5, PTMS, MAPK3, H2BC8, PDZRN3, APRT, RSF1, SYNE4, DSTN,
SGCG, SMIM14, PKN2, ASTN2, VAV3, SCAMP3, CXXC5, EYA3, CKAP4, CDK19, MTREX, AFDN, RBMS1, ALG3, BASP1, THOC2, GNAS, ESYT2, FOXA1, UBE2D3, SLC19A2, PTPRF, TRIM37, DENND1A, GNA13,
ECE1, PMVK, EIF5B, SYT12, JMJD1C, COP1, PXMP2, HOMER1, NAALADL2, GATA3, SMYD3, RAB21, PSMC3, HOOK2, EMD, PTPRA, USP8, SGMS1, BBLN, COL4A5, TPM4, ARHGEF3, HS6ST3, SINHCAF, STARD13,
ATP2A3, HNRNPL, PTPRK, NBEAL1, RERE, ABCA3, WAPL, PREX1, MAP3K1, MYO6, AOPEP, HACD3, UBE2D2, NFIB, MALRD1, STAMBP, CTNND2, PLXND1, MAGI3, LURAP1L, ITSN2, EVL, RPS6KB1, LRPAP1, RPS29,
FERMT2, CKAP2, ITPKC, ARRDC1, ANAPC5, H1-10, RPL13A, PPP4C, EXOC4, CTSB, SSH2, WDR6, TUBB4B, SEC62, RAD9A, INPP4B, MTCH2, STPG2, PLD3, CERS4, SERBP1, UBP1, FHL2, FBH1, PPP1R13B,
UBXN7, NFE2L2, FREM2, CEMIP2, GPD2, QRICH1, THSD4, NPC2, NINL, CREBBP, AP2M1, BCAS4, PPP2R1A, QSER1, SNX27, SUCO, SDC4, DCDC2, BCKDHB, CPLANE1, SPCS3, STX16, SLC25A1, SLC1A5, TUG1,
MYO1E, KIF14, PATJ, TMEM165, SLC52A2, IER3, RAP1GDS1, FAM234A, PPM1G, DNMBP, FBXO11, DEPTOR, DHCR7, PLEKHF2, ELOVL6, NFATC3, CHSY1, NKAP, PAWR, LRP1B, EXOC6B, RAB14, PLCXD3, TRAFD1, SFPQ,
TOR1B, PRKCE, ZNF217, KCNK1, NOL10, ACTN1, AHCYL2, TBC1D5, ZHX3, SACK1B, TENT5A, TBX2, ZC3H14, ANKRD13A, SHPRH, XXYLT1, ARHGEF12, CBX5, AFTPH, SMYD2, ENTREP1, EMC3, COL4A6, TXN2, NUCB1,
KAT6B, KPNA6, RDX, DSCAM, CDK2AP2, ATP5MF, TMTC2, XRN2, RPS28, UPK2, ABHD17C, PRR11, OLA1, NEDD8, NAV1, CST3, ARL15, PSD4, ABL2, TM9SF3, DMGDH, YIPF4, HMMR, SENP5, PTMA,
GPC6, CENPF, LTBP1, DLGAP5, ATN1, SPAG7, KRTAP11-1, ENO1, JADE2, MYOF, YWHAZ, USP36, RCAN2, ATP5F1E, RAD23B, GPRC5A, CYBC1, CACNA1D, TUBD1, PPM1D, TNPO2, LUC7L, UGDH, MAP3K2, GREB1

Down-regulated or lower (499):
ABR, ACAP2, ACTG1, ADAR, AGAP1, AGR2, AKAP11, AKAP9, ALMS1, AMBRA1, ANKIB1, ANKLE2, ANKRD11, ANKRD28, ANKS1A, APBB2, APLP2, APPBP2, ARFGEF1, ARFGEF2, ARHGAP35, ARHGEF9, ARID1A, ARID4A, ARID4B,
ARSD, ASAP1, ASAP2, ASH1L, ATAD2, ATAD2B, ATP5MC2, ATP6AP1, ATP6V1D, ATP9A, ATXN1, ATXN2, ATXN7, BAG1, BAG3, BANP, BAZ1A, BAZ1B, BFAR, BMP7, BRCC3, BRI3BP, BRIP1, BTBD9, C5AR2,
CA12, CACNG4, CALR, CALU, CANX, CCDC47, CCDC57, CCNL1, CCT3, CDC42BPB, CDK5RAP2, CELF1, CELSR2, CENPP, CFDP1, CHD7, CKAP5, CLASP1, CLDN7, CLEC16A, CLTC, CLU, CNKSR3, CNOT4, COL18A1,
COMMD1, COPS3, COX8A, CRIM1, CRKL, CTBP2, CTNNA1, CUX1, CYRIB, DARS1, DCAKD, DCTN5, DDB2, DDX5, DENND4C, DHRS7B, DLG5, DMXL1, DNAJC1, DNAJC5, DNM2, DNMT1, DNPEP, DOCK1, DOCK7,
DOP1B, DPP3, DSG2, DTNA, DYNC1H1, ECPAS, EEF2, EEF2K, EHBP1, EIF2AK2, EIF3E, EIF3J, EIF4A1, EIF4B, EIF4G3, ELK4, ELP2, EPB41L2, EPHA4, EPN2, EPPK1, EPRS1, ERBIN, EVPL, EXT1,
FAM204A, FANCA, FANCC, FANCI, FBXL17, FBXL18, FBXW8, FLNA, FOXK1, FOXP1, GALNT10, GAPDH, GART, GFRA1, GLG1, GMDS, GNAI3, GNGT1, GOLGA4, GPATCH1, GPATCH8, GPBP1, GPHRA, GRB2, GRN,
GSE1, GSK3B, GTF2I, GTF2IRD1, H3-3B, HECTD4, HELZ2, HERC2, HERC4, HIPK2, HLCS, HMCN1, HNRNPC, HNRNPH1, HP1BP3, HS3ST3A1, HSP90AA1, HSP90AB1, HSPH1, IBTK, IFI6, IFITM3, IGF1R, IGFBP5, IGSF3,
IMMP2L, ING5, INO80, INPP4A, IQGAP1, IREB2, ISG15, ITCH, ITGA2, ITGB4, ITGB5, KDM6A, KLC1, KLHDC10, KMT2C, KMT5B, KNTC1, KPNA1, KPNB1, KRT18, L2HGDH, LARP1, LATS2, LCOR, LDHA,
LDLRAD4, LETMD1, LLGL2, LMBR1, LNPEP, LTAP1, MACF1, MAGT1, MAP3K4, MAP3K5, MAP3K9, MAP4, MAP4K4, MAPK1IP1L, MARK3, MAU2, MCM3AP, MCM6, MCU, MDM4, MEIS2, METTL8, MKLN1, MLEC, MLLT10,
MROH1, MRPS25, MRTFA, MTCL2, MTDH, MTHFD1, MTHFD1L, MTMR14, MTOR, MUC16, MUSK, MYL6, MYO1B, MYO5C, NAP1L1, NCAPG2, NCOA3, NCOR1, NDUFAF6, NFATC2IP, NFX1, NHP2, NIPAL2, NOC2L, NOTCH3,
NPAS3, NR2F2, NSMCE2, NT5C2, NUP107, NUP210, NUP98, ODF2, OGA, OPA3, ORAI2, OS9, OSBPL10, OSBPL2, P4HB, PA2G4, PACSIN2, PAK4, PAN3, PAPSS2, PARD3, PARP14, PAXIP1, PBRM1, PBX3,
PCBP3, PCLAF, PCMT1, PCYOX1, PDS5B, PFKFB3, PFKP, PGK1, PHB2, PI4KA, PIK3C2A, PIP4K2A, PITPNB, PITPNC1, PKMYT1, PKP4, PLEKHA5, PLOD3, PMEPA1, POLA2, POLG2, POLK, POTEF, PPIA, PPIB,
PPP3CB, PRKD2, PRKDC, PRKG1, PRRC2B, PRRC2C, PSEN1, PSMA7, PSMB7, PTEN, PTGES2, PTGES3, PTPN3, PUM2, R3HDM1, RAB15, RAB18, RAB2A, RAB6A, RABGAP1L, RABL6, RACK1, RALGAPA1, RANBP17, RAPGEF1,
RB1, RBBP4, RBBP6, RBBP7, RBM12B, RBM6, RBMX, RBPMS, REPS1, RESF1, REV3L, RFX7, RHOBTB3, RIPK1, RLF, RNASE12, RNASE3, RNF24, RNF38, ROCK1, RPL10A, RPL12, RPL15, RPL23A, RPL31,
RPL34, RPL37, RPL37A, RPL4, RPL6, RPL7A, RPL8, RPLP0, RPLP1, RPRD1A, RPS11, RPS13, RPS18, RPS27A, RPS3, RPS5, RPS6, RPS8, RRP1B, RTN4RL1, RUBCN, S100A13, SAFB, SAMD1, SAMD12,
SAMD8, SAP30BP, SCMH1, SELENOS, SEMA3C, SENP6, SERINC1, SETD5, SFTPA2, SH3RF1, SHROOM2, SHTN1, SIDT1, SIPA1L3, SKA2, SKP1, SLC24A3, SLC25A29, SLC6A4, SLC7A2, SMAD3, SMARCC2, SMC4, SMURF1, SMYD4,
SNX4, SNX5, SOAT1, SPATA13, SPATS2L, SPICE1, SPIDR, SPPL2A, SRP54, SRPK2, SRSF10, SSR1, STAT1, STC1, STC2, STK24, STK39, SUMF1, SUPT16H, SURF4, SUZ12, SVIL, SYCP2, SYNE2, SYNJ2,
SYT1, SYT10, SYTL2, TAF7, TAMM41, TANK, TAOK1, TAOK3, TASOR2, TBK1, TBL1X, TENT2, TET2, TGFB2, TGOLN2, THADA, TMED10, TMEM164, TMEM178B, TMEM43, TMEM44, TMEM63A, TMOD3, TMX1, TOMM20,
TOP6BL, TPD52L1, TPI1, TPR, TRIM27, TRRAP, TSPAN15, TTLL10, TUBA1B, TUBB, TUFM, UBA52, UBE2H, UBE3A, UBR3, UGCG, UGGT1, UNK, USP14, USP34, USP6NL, UTRN, VAPA, VAV2, VGLL4,
VOPP1, VPS53, VSIG10, VTI1A, WARS1, WDHD1, WDR59, WWOX, XPO4, XRCC5, YTHDF2, ZBTB1, ZER1, ZKSCAN1, ZMYM2, ZNF292, ZNF3, ZNF37A, ZNF566, ZNF654, ZNF791, ZNRF1, ZNRF3, ZZEF1
